Organism: Homo sapiens
Source: Enrichr library LINCS L1000 Chem Pert
Set type: genes differentially expressed after treatment with a drug or compound
Resource: https://clue.io/

Up-regulated or higher (19):
ABHD6, ACSL5, ADH5, AKR1C1, ARHGAP35, ASMT, ATF7IP, BCLAF1, CORO1A, GABRA4, GCAT, GPR161, GYG2, HMBS, MELK, NIPSNAP1, NRG1, PROS1, TRAPPC6A

Down-regulated or lower (17):
- PAK4 (p21 (RAC1) activated kinase 4)
- ATP2C1 (ATPase secretory pathway Ca2+ transporting 1)
- IQGAP1 (IQ motif containing GTPase activating protein 1)
- L1CAM (L1 cell adhesion molecule)
- CDKN2D (cyclin dependent kinase inhibitor 2D)
- IL16 (interleukin 16)
- CAPG (capping actin protein, gelsolin like)
- SKIC2 (SKI2 subunit of superkiller complex)
- ENDOU (endonuclease, poly(U) specific)
- DCAF11 (DDB1 and CUL4 associated factor 11)
- ADRA1A (adrenoceptor alpha 1A)
- PLXNA1 (plexin A1)
- ARL4D (ARF like GTPase 4D)
- PLEKHH3 (pleckstrin homology, MyTH4 and FERM domain containing H3)
- CXCR5 (C-X-C motif chemokine receptor 5)
- AKT1 (AKT serine/threonine kinase 1)
- IGHM (immunoglobulin heavy constant mu)

Gene list: CPC011 VCAP 24H-aripiprazole-10.0
